Set: CPC008 A375 6H-ncgc00242337-01-10.0
Species: Homo sapiens
Database: Enrichr library LINCS L1000 Chem Pert
Set type: genes differentially expressed after treatment with a drug or compound
Resource: https://clue.io/

Up-regulated or higher (49):
- AASS (aminoadipate-semialdehyde synthase)
- ADH7 (alcohol dehydrogenase 7 (class IV), mu or sigma polypeptide)
- ALDOB (aldolase, fructose-bisphosphate B)
- AMT (aminomethyltransferase)
- AMZ2 (archaelysin family metallopeptidase 2)
- APOE (apolipoprotein E)
- AQP1 (aquaporin 1 (Colton blood group))
- ARHGAP12 (Rho GTPase activating protein 12)
- ARHGEF6 (Rac/Cdc42 guanine nucleotide exchange factor 6)
- ATF7IP2 (activating transcription factor 7 interacting protein 2)
- ATP2B2 (ATPase plasma membrane Ca2+ transporting 2)
- ATRX (ATRX chromatin remodeler)
- BABAM2 (BRISC and BRCA1 A complex member 2)
- BSPRY (B-box and SPRY domain containing)
- CA12 (carbonic anhydrase 12)
- CCND3 (cyclin D3)
- CD8B (CD8 subunit beta)
- CDC45 (cell division cycle 45)
- CYLD (CYLD lysine 63 deubiquitinase)
- DCUN1D4 (defective in cullin neddylation 1 domain containing 4)
- DDX4 (DEAD-box helicase 4)
- DICER1 (dicer 1, ribonuclease III)
- FN1 (fibronectin 1)
- FZD1 (frizzled class receptor 1)
- GAPDH (glyceraldehyde-3-phosphate dehydrogenase)
- HADHA (hydroxyacyl-CoA dehydrogenase trifunctional multienzyme complex subunit alpha)
- HDGFL3 (HDGF like 3)
- HSP90B1 (heat shock protein 90 beta family member 1)
- HSPH1 (heat shock protein family H (Hsp110) member 1)
- IFT74 (intraflagellar transport 74)
- IGHM (immunoglobulin heavy constant mu)
- IL17RC (interleukin 17 receptor C)
- INVS (inversin)
- ITGB3 (integrin subunit beta 3)
- KDELR2 (KDEL endoplasmic reticulum protein retention receptor 2)
- LOXL1 (lysyl oxidase like 1)
- MELK (maternal embryonic leucine zipper kinase)
- NPM1 (nucleophosmin 1)
- NR0B1 (nuclear receptor subfamily 0 group B member 1)
- NR0B2 (nuclear receptor subfamily 0 group B member 2)
- NREP (neuronal regeneration related protein)
- PHGDH (phosphoglycerate dehydrogenase)
- PTK2B (protein tyrosine kinase 2 beta)
- RNF34 (ring finger protein 34)
- SMIM8 (small integral membrane protein 8)
- SOX11 (SRY-box transcription factor 11)
- SYNGR3 (synaptogyrin 3)
- TMEM258 (transmembrane protein 258)
- ZNF586 (zinc finger protein 586)

Down-regulated or lower (50):
ACSBG1, ADH5, AFF1, AJAP1, AKT1, ALDH4A1, ALOX5AP, ANK2, ARHGAP25, ASAP2, ATP2B1, BBS7, BCAR3, BCL7A, BCLAF1, CACNB1, CCL18, CDC14A, CDC34, CDKN2D, CIZ1, COPS7B, COX7C, CPA2, CPNE6,
CTNNAL1, CTTN, DBH, DDX49, DNAJC6, DPYSL4, ESR1, F3, FCGR2C, FRZB, GM2A, GRB10, HIPK3, HNRNPL, HTT, MFSD1, NPRL2, PHKB, RENBP, TMEM132A, TPD52L2, ZNF821, ZNF83, ZNHIT3, ZNHIT6
